Set: CDK5 knockdown 96h MCF7
Species: Homo sapiens
Database: Enrichr library L1000 Kinase and GPCR Perturbations
Set type: genes differentially expressed after knockdown, knockout, mutation or overexpression of the named gene
Resource: https://clue.io/

Up-regulated or higher (300):
YWHAE, HIC2, KCNQ4, SBF1, SCAND2P, PCDHGA9, PBRM1, ADAM5, SLC24A1, NCKIPSD, RPL29, NFATC4, LOC729164, GP9, OPRD1, SPACA9, ELAVL3, USP29, LDHAL6B, VPS53, MYEF2, NRF1, FAM182B, SIX2, TEP1,
CEBPE, CA5B, TNP1, LOC51145, MAP2K5, CYLC1, UBE2A, TLE6, ANKRD7, SSTR3, NPPC, PGK2, MSRA, HAPLN2, FKBP6, CFLAR, SIGLEC8, R3HDM1, PRPS1L1, MC3R, SNTB2, PEF1, TSPY1, CSNK1G1, MLANA,
DOCK3, CCDC30, ZNF280B, GRIP1, SCNN1D, POLR2A, LOC100287483, DNAH17, ING2, MED18, SYN3, ELP4, NR5A1, SNAPC5, BMP8A, NR2E3, H1-1, IQSEC2, CMA1, FN3K, MUSK, SPG21, MYF5, PLCB3, ZBTB44,
IMP3, AKAP6, SHCBP1L, DOHH, CCT8L2, NLGN3, PIAS1, ADCY8, TPSD1, RPL34, KISS1, HS3ST3B1, PPP6C, EFNA2, MED1, LZTS3, PMFBP1, TEX15, CYRIB, SHOX, BAZ2A, KIR3DX1, TRAF6, HES2, EHMT2,
SYDE1, TULP1, GABRG3, VENTXP1, KRTAP5-9, SRPK2, GJC2, SEMA6D, ACP1, LOC284244, PLSCR2, H4C1, ACSBG2, APC2, TRGV5, ADSS2, RBP3, AKAP3, S1PR2, GRK4, MEF2D, MIF, SYNGR1, CTAGE11P, RAD17,
TLL2, ACHE, RAN, ARIH1, GLB1L, MPL, CCDC57, FOXB1, MIP, TSBP1, CDKN2D, NFE2L2, TUBA1C, PCSK6, ZNF362, IRGC, TPT1, ACVR1B, CHRNA4, APBB1, HSPA1L, CTCF, GPR135, LDHA, SIRT5,
TRPM1, PHF8, NEUROG3, GRM2, H2BC14, CRYGD, SYT13, CABP1, FBXO24, PDCD1, ADGRB1, FGF23, SMAD6, PRDM8, OR10C1, SPACA1, MTHFR, SMCP, AAK1, TMEM59L, GSG1, HCRT, RPL12, CHRND, ALX3,
CRACDL, GBX1, TNP2, MAGOH, GK2, LOC100129648, ASIC4, SCUBE3, PCNX2, ZSWIM1, SARDH, ZMYND10, SALL2, BTG4, AKAP4, PAIP1, CDON, CNGB1, CYP2A13, HS3ST1, OSGIN2, POM121L9P, GLRA1, CASR, FLRT1,
CIB2, SLC25A6, PAX8, FOXL1, HCRTR2, KNL1, OBSL1, PDZD7, GGPS1, B9D2, EPO, ADGRF1, MLN, CCDC71, TTTY2, ZNF335, TONSL, CARF, BAG5, PPIP5K1, HK2, SOX15, FNDC8, CRBN, LTB4R2,
SNRNP27, USP46, MMP20, DYRK2, SGCD, MC2R, DDO, CACNA1G, CCDC70, RHEB, DLGAP2, RAB11A, NR2C2, FUT7, MAGEC2, UBQLN3, CRISP2, CCDC82, PLEKHA8P1, ICE1, UBE3A, MAP2K7, SP3P, EML2, IZUMO4,
CRYGB, SRC, PDIA2, ARMCX4, PSMB1, DKKL1, CATSPERZ, FAABTP, MYOC, RPL24, DMC1, TBX6, ACTR8, CD28, SLC19A4P, FEM1B, AMN, ZNF839, GTPBP1, ABCB9, KIF25-AS1, RAX, RNF122, ZNF446, SSX7,
TBKBP1, AQR, RAB3A, PEX16, GPR137, YWHAB, PNMA3, ABTB2, CHRNA6, RAG2, RPS6, OR3A2, OXCT1, VN1R1, TEX28, CDK13, PLA2G2F, SCN2B, ADRA1D, PRY, RECQL5, GIPR, NYX, FBXW10B, ARPIN

Down-regulated or lower (300):
ABCA6, ABHD2, ACOXL, ADAMTS20, ADAMTSL4, ADPRH, AGBL3, AKIRIN2-AS1, ALDOA, ANKEF1, AOC2, AOC4P, AP4E1, APAF1, ARFGAP1, ARFIP1, ARMH3, ARR3, ART1, ASCL2, ASMT, ATG10, B4GALT7, BOK, BPNT1,
BRD7P3, BTC, BTNL2, BTRC, BZW2, C3orf36, C5AR2, CATR1, CCDC144A, CCDC9, CDKL5, CDR1, CDY1, CELSR1, CEMP1, CEP85, CEP97, CFAP74, CGREF1, CHAT, CLCA3P, CLEC4A, CLEC4M, CMKLR1, CNGB3,
CNTN5, CNTNAP3B, COL8A1, COLQ, COX4I1, CPLX2, CRYBA4, CTSD, DCAF17, DCLK2, DDR1-DT, DELEC1, DIAPH3, DOCK6, DTX2P1-UPK3BP1-PMS2P11, E2F4, EFNB3, EMX1, ERICH1, EVI5, EXD3, EXOSC1, EXTL3, FAM66D, FBXL8,
FETUB, FLJ11292, FNDC3A, FOXP3, GAD2, GAN, GARNL3, GAS8-AS1, GCGR, GHRH, GLP1R, GLRA3, GNAT1, GNPTAB, GON4L, GP5, GPR6, GPR85, GRAP, GRK2, GUCA2B, HEXA-AS1, HNRNPA3P1, HOXA2, HRH3,
HRH4, HUNK, IER3, IFNA14, IFNA16, IFNA2, IFNA21, IFNA5, IFNA8, IFNW1, IGH, IL17A, IL5RA, IL9R, IMPG1, INSRR, INVS, IRF5, ITGB1, JAK3, KALRN, KANK3, KCNAB3, KCNIP2, KCNK13,
KCNQ3, KDM4B, KIAA0408, KIAA0509, KIR2DL1, KIR2DL4, KIR2DS5, KLF17P1, KPLCE, KRT19, KRT3, KRT35, KRT38, KRT84, KRTAP4-7, LGALS14, LINC01558, LOC100127886, LOC100505960, LOC220077, LOC57399, LPCAT3, LRRC37BP1, MACROH2A1, MAP4K5,
MAPK1IP1L, MBOAT7, MEAK7, METTL2B, MFN2, MGC4859, MROH9, MRPL20, MSTN, MT4, MTERF1, MTMR3, MTRF1L, MYH14, N4BP2L2-IT2, NF2, NOX3, NPHP1, NR2F6, NR5A2, NSUN5, NSUN5P2, OR10H3, OR1A2, OR1F1,
OR2B6, OR2J2, OR2J3, OR2W1, OR7E87P, OTUD7B, OXA1L, P2RX2, P2RY1, PACC1, PAX4, PCDH11X, PCDH11Y, PCDHA2, PCDHB17P, PCDHGA1, PCDHGB6, PDC, PHTF2, PLA2R1, PLAA, PLEKHG3, PMS2P3, POLL, POLR3D,
PPIA, PPP1R3A, PRDM5, PRKAA2, PRLR, PRO2012, PTH, PTPN21, PTTG2, PVR, RAD21L1, RARS2, RAVER2, RBM19, RBMY2FP, REPS1, RFX3, RGS14, RGSL1, RORB, RPL10, RPL28, RPL3, RPL36AL, RPS14,
RPS2, RRN3P1, S100G, SEC22A, SEC23IP, SEC24D, SETDB1, SIGLEC1, SIGLEC7, SIRT4, SIRT6, SKAP1, SLC25A30, SLC39A9, SLC5A12, SLC66A3, SLC7A10, SMIM2, SMPDL3B, SNHG3, SNX29, SOS2, SP1, SPDEF, SPIN2A,
SPOUT1, SRPK3, ST7L, ST8SIA3, SYCE1L, SYT5, TAS2R14, TAS2R16, TAS2R7, TAS2R8, TAS2R9, TCF12, TDRD3, TFCP2L1, TLE3, TMEM120B, TMEM209, TMOD2, TNFRSF10D, TNK1, TNK2, TRIM10, TRIM3, TRMT1, TRPC3,
TTC22, TTC23, TUBGCP2, ULBP1, USP12, VENTX, VPS45, WASHC5, WDR4, WDR55, XIAP, ZBTB33, ZBTB40, ZFR, ZFYVE9, ZNF157, ZNF197, ZNF235, ZNF471, ZNF484, ZNF674, ZNF710, ZNF749, ZNF79, ZSCAN32
